# BRD-K40919711_-666_HEPG2_6.0_h_10.0_um

Organism: Homo sapiens
Source: Harmonizome dataset LINCS L1000 CMAP Signatures of Differentially Expressed Genes for Small Molecules
Set type: small molecule perturbation
Association: gene-small molecule associations by differential expression of gene following small molecule perturbation
Measurement: gene expression by L1000 assay

Increased expression (68):
- IGFBP3 (insulin like growth factor binding protein 3)
- DNAJC12 (DnaJ heat shock protein family (Hsp40) member C12)
- WSB1 (WD repeat and SOCS box containing 1)
- VGLL4 (vestigial like family member 4)
- ALDOA (aldolase, fructose-bisphosphate A)
- CLPX (caseinolytic mitochondrial matrix peptidase chaperone subunit X)
- HPGD (15-hydroxyprostaglandin dehydrogenase)
- ZBTB18 (zinc finger and BTB domain containing 18)
- SLAMF7 (SLAM family member 7)
- KLF4 (KLF transcription factor 4)
- RIOK3 (RIO kinase 3)
- EEF1A2 (eukaryotic translation elongation factor 1 alpha 2)
- SPINK2 (serine peptidase inhibitor Kazal type 2)
- PLOD2 (procollagen-lysine,2-oxoglutarate 5-dioxygenase 2)
- H2BC12 (H2B clustered histone 12)
- PFKP (phosphofructokinase, platelet)
- EPHA3 (EPH receptor A3)
- OPN3 (opsin 3)
- SMPDL3A (sphingomyelin phosphodiesterase acid like 3A)
- BNIP3 (BCL2 interacting protein 3)
- CCNG2 (cyclin G2)
- IFNGR1 (interferon gamma receptor 1)
- PXDN (peroxidasin)
- UCHL1 (ubiquitin C-terminal hydrolase L1)
- CITED2 (Cbp/p300 interacting transactivator with ED-rich tail 2)
- PTGDS (prostaglandin D2 synthase)
- SLC1A1 (solute carrier family 1 member 1)
- H2BC5 (H2B clustered histone 5)
- VEGFA (vascular endothelial growth factor A)
- IGHM (immunoglobulin heavy constant mu)
- CCL18 (C-C motif chemokine ligand 18)
- KDM4B (lysine demethylase 4B)
- KCNMA1 (potassium calcium-activated channel subfamily M alpha 1)
- RNMT (RNA guanine-7 methyltransferase)
- SLC27A2 (solute carrier family 27 member 2)
- SNX10 (sorting nexin 10)
- SLC7A11 (solute carrier family 7 member 11)
- ARPP19 (cAMP regulated phosphoprotein 19)
- ABCG2 (ATP binding cassette subfamily G member 2 (JR blood group))
- CDKN1A (cyclin dependent kinase inhibitor 1A)
- NDRG1 (N-myc downstream regulated 1)
- STK26 (serine/threonine kinase 26)
- HEPH (hephaestin)
- NKG7 (natural killer cell granule protein 7)
- HSPB8 (heat shock protein family B (small) member 8)
- SAP30 (Sin3A associated protein 30)
- KDM3A (lysine demethylase 3A)
- TXNIP (thioredoxin interacting protein)
- IGKV4-1 (immunoglobulin kappa variable 4-1)
- CCN2 (cellular communication network factor 2)
- CXCL13 (C-X-C motif chemokine ligand 13)
- DDIT4 (DNA damage inducible transcript 4)
- CHIC2 (cysteine rich hydrophobic domain 2)
- RBKS (ribokinase)
- 1060P11.3
- TMEM47 (transmembrane protein 47)
- BCL6 (BCL6 transcription repressor)
- TPSAB1 (tryptase alpha/beta 1)
- MAFF (MAF bZIP transcription factor F)
- COMP (cartilage oligomeric matrix protein)
- P4HA1 (prolyl 4-hydroxylase subunit alpha 1)
- BNIP3L (BCL2 interacting protein 3 like)
- SLC16A3 (solute carrier family 16 member 3)
- AKR1C3 (aldo-keto reductase family 1 member C3)
- COL11A1 (collagen type XI alpha 1 chain)
- CCN1 (cellular communication network factor 1)
- SERPINE1 (serpin family E member 1)
- SERPINE2 (serpin family E member 2)

Decreased expression (38):
- CKAP4 (cytoskeleton associated protein 4)
- MUC16 (mucin 16, cell surface associated)
- CEBPA (CCAAT enhancer binding protein alpha)
- VTCN1 (V-set domain containing T cell activation inhibitor 1)
- SLC2A10 (solute carrier family 2 member 10)
- SERPINB9 (serpin family B member 9)
- SCGB2A1 (secretoglobin family 2A member 1)
- ST6GAL1 (ST6 beta-galactoside alpha-2,6-sialyltransferase 1)
- LAMB1 (laminin subunit beta 1)
- SMARCA1 (SNF2 related chromatin remodeling ATPase 1)
- RNF167 (ring finger protein 167)
- SEPTIN6 (septin 6)
- PVALB (parvalbumin)
- CRABP2 (cellular retinoic acid binding protein 2)
- STX1A (syntaxin 1A)
- TPM1 (tropomyosin 1)
- UCP2 (uncoupling protein 2)
- LGR5 (leucine rich repeat containing G protein-coupled receptor 5)
- EDNRA (endothelin receptor type A)
- ID3 (inhibitor of DNA binding 3)
- EPB41L4B (erythrocyte membrane protein band 4.1 like 4B)
- SERPINA5 (serpin family A member 5)
- SEMA3C (semaphorin 3C)
- ID2 (inhibitor of DNA binding 2)
- AURKB (aurora kinase B)
- GRWD1 (glutamate rich WD repeat containing 1)
- TFPI2 (tissue factor pathway inhibitor 2)
- MAB21L2 (mab-21 like 2)
- TGFBI (transforming growth factor beta induced)
- COL5A2 (collagen type V alpha 2 chain)
- HSPA1A (heat shock protein family A (Hsp70) member 1A)
- IFITM3 (interferon induced transmembrane protein 3)
- DPYD (dihydropyrimidine dehydrogenase)
- IGFBP5 (insulin like growth factor binding protein 5)
- EIF5A (eukaryotic translation initiation factor 5A)
- ID1 (inhibitor of DNA binding 1)
- ZNF586 (zinc finger protein 586)
- GNAS (GNAS complex locus)
